Gene set: CRCGN015_MCF10A.WT.HP_24H:C13
Species: Homo sapiens
Database: Harmonizome dataset Carcinogenome Chemical Perturbation Carcinogenicity Signatures
Description: oxyquinoline 101.47 um perturbation at 24 h in MCF10A.WT.HP (Carcinogenome)
Set type: small molecule perturbation
Association: gene-small molecule perturbation associations by differential expression of gene following small molecule perturbation
Measurement: gene expression by L1000 assay

Increased expression (15):
- WFS1 (wolframin ER transmembrane glycoprotein)
- AGR2 (anterior gradient 2, protein disulphide isomerase family member)
- PNKP (polynucleotide kinase 3'-phosphatase)
- MAMLD1 (mastermind like domain containing 1)
- COMP (cartilage oligomeric matrix protein)
- SNX11 (sorting nexin 11)
- SH3BP5 (SH3 domain binding protein 5)
- TLCD3A (TLC domain containing 3A)
- KDM5A (lysine demethylase 5A)
- ACAA1 (acetyl-CoA acyltransferase 1)
- RASGRP1 (RAS guanyl releasing protein 1)
- TM7SF2 (transmembrane 7 superfamily member 2)
- APEH (acylaminoacyl-peptide hydrolase)
- NIF3L1 (NGG1 interacting factor 3 like 1)
- PLEKHJ1 (pleckstrin homology domain containing J1)

Decreased expression (17):
- UBE3C (ubiquitin protein ligase E3C)
- CNDP2 (carnosine dipeptidase 2)
- C2CD5 (C2 calcium dependent domain containing 5)
- GTPBP8 (GTP binding protein 8)
- MSN (moesin)
- CCNB1 (cyclin B1)
- AKR7A2 (aldo-keto reductase family 7 member A2)
- YME1L1 (YME1 like 1 ATPase)
- PPP2R5E (protein phosphatase 2 regulatory subunit B'epsilon)
- KIF20A (kinesin family member 20A)
- VPS28 (VPS28 subunit of ESCRT-I)
- RPA3 (replication protein A3)
- NDRG3 (NDRG family member 3)
- MTPAP (mitochondrial poly(A) polymerase)
- SLC35B1 (solute carrier family 35 member B1)
- BASP1 (brain abundant membrane attached signal protein 1)
- TRAPPC3 (trafficking protein particle complex subunit 3)
